# BRD-K22215695_1-(4-methylbenzyl)-4-[4-(2-methylphenyl)-1-piperazinyl]-1H-pyrazolo[3,4-d]pyrimidine_HT29_24.0_h_10.0_um

Organism: Homo sapiens
Source: Harmonizome dataset LINCS L1000 CMAP Signatures of Differentially Expressed Genes for Small Molecules
Set type: small molecule perturbation
Association: gene-small molecule associations by differential expression of gene following small molecule perturbation
Measurement: gene expression by L1000 assay

Increased expression (48):
COL3A1, SERPINF1, COLEC12, SPON1, BEX4, CD200, S100A8, COL1A1, ASS1, SLC7A11, SULF1, DKK3, MXRA5, RRAGD, MARCKSL1, MN1, COL5A1, SRGN, LIMCH1, COL8A2, FCGBP, PAPSS2, TSPAN7, SPON2, ZFPM2,
COL11A1, C14orf132, NPTX2, ZIC1, IDH2, RNASE1, IGFBP2, CYP4B1, GPNMB, 1060P11.3, MDK, ASPN, RPS6KA2, PECAM1, METRN, RGCC, TPPP3, NRCAM, BEX3, LCN2, RAB31, SELENBP1, CD93

Decreased expression (24):
ARPP19, CCL19, CD59, CHIC2, DDX10, EGFR, GABRP, GZMA, HOXC6, IGHM, JMJD6, KDM4B, LAMP1, LTF, MMP7, NPY1R, NR2F2, PHLDA1, SAP30, SFRP1, SLC39A6, TCL1A, UBE2S, ZBTB38
